Gene list: CPC016 A549 6H-budesonide-10.0
Species: Homo sapiens
Database: Enrichr library LINCS L1000 Chem Pert
Set type: genes differentially expressed after treatment with a drug or compound
Resource: https://clue.io/

Up-regulated or higher (132):
- IL16 (interleukin 16)
- CDC14A (cell division cycle 14A)
- IDH3G (isocitrate dehydrogenase (NAD(+)) 3 non-catalytic subunit gamma)
- TAF6 (TATA-box binding protein associated factor 6)
- LGI1 (leucine rich glioma inactivated 1)
- NPHP4 (nephrocystin 4)
- LPCAT4 (lysophosphatidylcholine acyltransferase 4)
- LPAR2 (lysophosphatidic acid receptor 2)
- NTRK2 (neurotrophic receptor tyrosine kinase 2)
- ADH5 (alcohol dehydrogenase 5 (class III), chi polypeptide)
- DNAI2 (dynein axonemal intermediate chain 2)
- ITGB5 (integrin subunit beta 5)
- DBI (diazepam binding inhibitor, acyl-CoA binding protein)
- CAST (calpastatin)
- LAIR2 (leukocyte associated immunoglobulin like receptor 2)
- TANC2 (tetratricopeptide repeat, ankyrin repeat and coiled-coil containing 2)
- GNAQ (G protein subunit alpha q)
- NRP2 (neuropilin 2)
- KCNQ2 (potassium voltage-gated channel subfamily Q member 2)
- TBC1D1 (TBC1 domain family member 1)
- DYSF (dysferlin)
- PCBD1 (pterin-4 alpha-carbinolamine dehydratase 1)
- DNTTIP2 (deoxynucleotidyltransferase terminal interacting protein 2)
- CPD (carboxypeptidase D)
- SOS2 (SOS Ras/Rho guanine nucleotide exchange factor 2)
- BTBD2 (BTB domain containing 2)
- KLHL26 (kelch like family member 26)
- PTGDR (prostaglandin D2 receptor)
- CORIN (corin, serine peptidase)
- TAF4 (TATA-box binding protein associated factor 4)
- APMAP (adipocyte plasma membrane associated protein)
- HUNK (hormonally up-regulated Neu-associated kinase)
- MAP7D1 (MAP7 domain containing 1)
- ITGA2 (integrin subunit alpha 2)
- ACAA2 (acetyl-CoA acyltransferase 2)
- MLNR (motilin receptor)
- NPAS2 (neuronal PAS domain protein 2)
- PRDM10 (PR/SET domain 10)
- ITGA6 (integrin subunit alpha 6)
- DPF2 (double PHD fingers 2)
- LILRB3 (leukocyte immunoglobulin like receptor B3)
- PRCP (prolylcarboxypeptidase)
- C11orf71 (chromosome 11 open reading frame 71)
- NUP42 (nucleoporin 42)
- ITGB1BP1 (integrin subunit beta 1 binding protein 1)
- MEAK7 (MTOR associated protein MEAK7)
- EI24 (EI24 autophagy associated transmembrane protein)
- IGHM (immunoglobulin heavy constant mu)
- BAHCC1 (BAH domain and coiled-coil containing 1)
- CCDC59 (coiled-coil domain containing 59)
- NPHP1 (nephrocystin 1)
- AAGAB (alpha and gamma adaptin binding protein)
- PIP4K2A (phosphatidylinositol-5-phosphate 4-kinase type 2 alpha)
- RELB (RELB proto-oncogene, NF-kB subunit)
- PGAM1 (phosphoglycerate mutase 1)
- PATJ (PATJ crumbs cell polarity complex component)
- OTUB1 (OTU deubiquitinase, ubiquitin aldehyde binding 1)
- ITCH (itchy E3 ubiquitin protein ligase)
- PPIA (peptidylprolyl isomerase A)
- ARFIP1 (ARF interacting protein 1)
- PPP1CA (protein phosphatase 1 catalytic subunit alpha)
- ACD (ACD shelterin complex subunit and telomerase recruitment factor)
- ADRA2B (adrenoceptor alpha 2B)
- GCLC (glutamate-cysteine ligase catalytic subunit)
- DNAJC6 (DnaJ heat shock protein family (Hsp40) member C6)
- WSB1 (WD repeat and SOCS box containing 1)
- PIP (prolactin induced protein)
- ALOX5AP (arachidonate 5-lipoxygenase activating protein)
- DDX4 (DEAD-box helicase 4)
- SMYD3 (SET and MYND domain containing 3)
- MARS1 (methionyl-tRNA synthetase 1)
- NCAPD2 (non-SMC condensin I complex subunit D2)
- COPZ2 (coat protein complex I subunit zeta 2)
- COPS8 (COP9 signalosome subunit 8)
- ATP2B1 (ATPase plasma membrane Ca2+ transporting 1)
- ITPR1 (inositol 1,4,5-trisphosphate receptor type 1)
- CCDC144A (coiled-coil domain containing 144A)
- CD40 (CD40 molecule)
- CCHCR1 (coiled-coil alpha-helical rod protein 1)
- IER3 (immediate early response 3)
- KERA (keratocan)
- ASB4 (ankyrin repeat and SOCS box containing 4)
- PPFIBP2 (PPFIB scaffold protein 2)
- AVEN (apoptosis and caspase activation inhibitor)
- GAPDH (glyceraldehyde-3-phosphate dehydrogenase)
- PTPN22 (protein tyrosine phosphatase non-receptor type 22)
- PHKA1 (phosphorylase kinase regulatory subunit alpha 1)
- USP15 (ubiquitin specific peptidase 15)
- ADRA1A (adrenoceptor alpha 1A)
- IGHMBP2 (immunoglobulin mu DNA binding protein 2)
- NPY (neuropeptide Y)
- IFFO1 (intermediate filament family orphan 1)
- CCNB2 (cyclin B2)
- B9D2 (B9 domain containing 2)
- IFT81 (intraflagellar transport 81)
- DBP (D-box binding PAR bZIP transcription factor)
- KAT8 (lysine acetyltransferase 8)
- IDH3B (isocitrate dehydrogenase (NAD(+)) 3 non-catalytic subunit beta)
- HUS1 (HUS1 checkpoint clamp component)
- ATP6V0A1 (ATPase H+ transporting V0 subunit a1)
- CEP104 (centrosomal protein 104)
- IFNAR1 (interferon alpha and beta receptor subunit 1)
- ARPC2 (actin related protein 2/3 complex subunit 2)
- CAPN10 (calpain 10)
- TRIM13 (tripartite motif containing 13)
- ITGA5 (integrin subunit alpha 5)
- HSPG2 (heparan sulfate proteoglycan 2)
- GRM5 (glutamate metabotropic receptor 5)
- C1QA (complement C1q A chain)
- CASKIN2 (CASK interacting protein 2)
- FBXO9 (F-box protein 9)
- NPRL3 (NPR3 like, GATOR1 complex subunit)
- PRDM16 (PR/SET domain 16)
- EPHX2 (epoxide hydrolase 2)
- AGPAT5 (1-acylglycerol-3-phosphate O-acyltransferase 5)
- PLCE1 (phospholipase C epsilon 1)
- CDC23 (cell division cycle 23)
- POU3F2 (POU class 3 homeobox 2)
- TAOK2 (TAO kinase 2)
- COPS7B (COP9 signalosome subunit 7B)
- AAK1 (AP2 associated kinase 1)
- NRXN2 (neurexin 2)
- LSM14A (LSM14A mRNA processing body assembly factor)
- DCAF11 (DDB1 and CUL4 associated factor 11)
- CTSZ (cathepsin Z)
- PLS1 (plastin 1)
- IGKC (immunoglobulin kappa constant)
- ID4 (inhibitor of DNA binding 4)
- TMEM230 (transmembrane protein 230)
- GABPB1 (GA binding protein transcription factor subunit beta 1)
- LAP3 (leucine aminopeptidase 3)
- STX1A (syntaxin 1A)

Down-regulated or lower (69):
- ABCC3 (ATP binding cassette subfamily C member 3)
- ABHD5 (abhydrolase domain containing 5, lysophosphatidic acid acyltransferase)
- ADGRE5 (adhesion G protein-coupled receptor E5)
- AFM (afamin)
- AGPAT4 (1-acylglycerol-3-phosphate O-acyltransferase 4)
- AKR1C1 (aldo-keto reductase family 1 member C1)
- AKT1 (AKT serine/threonine kinase 1)
- AOX1 (aldehyde oxidase 1)
- APOC4 (apolipoprotein C4)
- AQP1 (aquaporin 1 (Colton blood group))
- ARL3 (ARF like GTPase 3)
- ASAP3 (ArfGAP with SH3 domain, ankyrin repeat and PH domain 3)
- ASGR2 (asialoglycoprotein receptor 2)
- ASH1L (ASH1 like histone lysine methyltransferase)
- ASS1 (argininosuccinate synthase 1)
- ATP2A3 (ATPase sarcoplasmic/endoplasmic reticulum Ca2+ transporting 3)
- BCAT1 (branched chain amino acid transaminase 1)
- BCR (BCR activator of RhoGEF and GTPase)
- BRCA2 (BRCA2 DNA repair associated)
- BRD3 (bromodomain containing 3)
- CALM1 (calmodulin 1)
- CARMIL1 (capping protein regulator and myosin 1 linker 1)
- CASP10 (caspase 10)
- CCDC92 (coiled-coil domain containing 92)
- CD24 (CD24 molecule)
- CD59 (CD59 molecule (CD59 blood group))
- CD68 (CD68 molecule)
- CDHR1 (cadherin related family member 1)
- CDK13 (cyclin dependent kinase 13)
- CDKN2D (cyclin dependent kinase inhibitor 2D)
- CEP135 (centrosomal protein 135)
- CIB2 (calcium and integrin binding family member 2)
- CNOT6 (CCR4-NOT transcription complex subunit 6)
- CPS1 (carbamoyl-phosphate synthase 1)
- CRIPT (CXXC repeat containing interactor of PDZ3 domain)
- DENND3 (DENN domain containing 3)
- DEPDC5 (DEP domain containing 5, GATOR1 subcomplex subunit)
- DIAPH1 (diaphanous related formin 1)
- DKFZP547G183
- EAF2 (ELL associated factor 2)
- EPHB1 (EPH receptor B1)
- ERLIN1 (ER lipid raft associated 1)
- ERLIN2 (ER lipid raft associated 2)
- FDFT1 (farnesyl-diphosphate farnesyltransferase 1)
- FERMT2 (FERM domain containing kindlin 2)
- G6PC2 (glucose-6-phosphatase catalytic subunit 2)
- GABRP (gamma-aminobutyric acid type A receptor subunit pi)
- GDI2 (GDP dissociation inhibitor 2)
- GYG2 (glycogenin 2)
- GYS1 (glycogen synthase 1)
- HADHB (hydroxyacyl-CoA dehydrogenase trifunctional multienzyme complex subunit beta)
- LINC00588 (long independently transcribed non-coding RNA 588)
- MTCL1 (microtubule crosslinking factor 1)
- NSUN5P1 (NSUN5 pseudogene 1)
- PEA15 (proliferation and apoptosis adaptor protein 15)
- PFKL (phosphofructokinase, liver type)
- PON1 (paraoxonase 1)
- PPP2R5D (protein phosphatase 2 regulatory subunit B'delta)
- RAB27A (RAB27A, member RAS oncogene family)
- RAC2 (Rac family small GTPase 2)
- SH3BP5 (SH3 domain binding protein 5)
- TBP (TATA-box binding protein)
- TM9SF3 (transmembrane 9 superfamily member 3)
- TNFRSF4 (TNF receptor superfamily member 4)
- XBP1 (X-box binding protein 1)
- ZNF821 (zinc finger protein 821)
- ZNF83 (zinc finger protein 83)
- ZNF862 (zinc finger protein 862)
- ZXDC (ZXD family zinc finger C)
